# CPC001 PC3 24H-vinblastine sulfate-10.0

Organism: Homo sapiens
Source: Enrichr library LINCS L1000 Chem Pert
Set type: genes differentially expressed after treatment with a drug or compound
Resource: https://clue.io/

Up-regulated or higher (64):
UBE2C, ATXN10, TAX1BP1, SFRP1, CACNA2D2, ACAN, CYP51A1, COPZ1, CERS4, UBQLN2, PCLAF, ALDH3A2, NCR1, EMC7, C1QB, CENPS, FTSJ1, DNMT1, GRIN1, CHAC1, CASP1, SGF29, REEP4, CAPN9, LAMP2,
CYP2R1, NABP1, HMGA2, AQP1, ADH5, EPHX2, ACAA2, PPP1R14B, GCLC, LMO4, APOE, JPT2, RREB1, ITGB1BP1, KLHL9, ATG9A, HOMER2, RAD50, CCND2, RPA1, P4HA2, HACL2, MAPKBP1, ACAP1, NPEPL1,
RNMT, CCHCR1, ATP5F1D, ANXA11, PRC1, IMPG1, INTS9, SMYD3, ADAM17, CAPN10, TCF7, TAF1A, HEY1, PHKB

Down-regulated or lower (59):
PIP4K2B PREPL NRAS NCK2 CHRNA5 TGFBR2 GNAS CLTC IKBKE BLK COPB2 LSR DYRK1B CLEC5A HFE PPIA RUVBL1 MYL9 HBB TDRD3 SYPL1 DCP1A EPM2AIP1 RECK CCL5
DCUN1D4 PHC1 ABCC6 CLDN11 IFI44L FOXG1 ADGRE3 NRP1 ACOX1 CNOT8 CCDC33 SNX6 STK25 CHRNA4 CALCRL IGFALS CES3 CCDC40 ARHGAP33 GAP43 BBIP1 ARHGEF7 TM9SF3 BTF3 CDK4
EPN1 GFPT1 DUSP3 ABCC3 FZD1 ASS1 ACTB CDKL3 EIF4EBP1
